# A549_GSK-LSD1 2HCl_1µM_24h

Organism: Homo sapiens
Source: Harmonizome dataset Sci-Plex Drug Perturbation Signatures
Set type: drug perturbation
Association: gene-drug perturbation associations by differential expression of gene following drug perturbation
Measurement: gene expression by RNA-seq

GSK-LSD1 2HCl 1µM perturbation in A549 cell line at 24h timepoint (Sci-Plex)

Increased expression (500):
KRT8, GAPDH, FTL, AKR1B10, KRT18, AKR1C1, AKR1C2, FADS2, RRBP1, BSG, ALDH3A1, PRKDC, ENO1, ASAP1, ACACA, HSP90AA1, CANX, TOP2A, AGR2, CTSD, RPLP1, MAP4, TPI1, CENPF, TUBB,
TUBA1B, TRIO, MTUS1, SYNE2, POTEF, DOCK5, HSPA9, KIF5B, HUWE1, LDHA, PUM3, RPS3, LOC112694756, LDLR, PLCE1, MKI67, PKM, MAP1B, S100A6, CCND3, FOXP1, S100A10, FLNA, HSP90B1, PDE4B,
LMNA, UBTF, MYCBP2, DHCR24, DIAPH1, HSP90AB1, MUC5B, VIM, RPL15, UBA2, GALNT1, CCDC57, SLC3A2, KIF21A, VCL, RPS4X, RPS9, PHACTR4, KDELR1, RANBP2, DCBLD2, DDX56, RPL8, LMAN2, VGLL4,
HELLS, INPP4B, ABCC1, CDK5RAP2, TMCC1, GCLM, ACBD6, RTN3, ROBO1, RPS19, KTN1, UBE2Z, ACLY, ATP13A3, STAU2, ANXA2, DHCR7, TNFRSF10A, DEK, SYCP2, TAF2, MYOF, PFN1, DYNC1LI2, TUFM,
LBR, ZFAND3, S100A4, RPL27A, XPO1, SIL1, NEDD4L, UBL4A, CREB1, LRP10, PTMS, SEC23IP, GPX2, PSMC5, SCD, ARHGAP26, CDC37, SUPT16H, CALM1, FBXO34, NSA2, PRPF8, NAA50, EIF4G1, UBB,
CHEK2, CREBBP, NDUFB9, MARK2, TARBP1, MBOAT7, GCN1, KATNBL1, RPS29, XRCC5, GSTP1, LMNB2, IGF2R, CD151, GART, TMEM97, FTH1, APRT, HNRNPH1, HOMER2, FKBP4, AKR1C3, SNRPB, ATP5MJ, TMEM117,
PAWR, SCMH1, TJP1, BIRC6, AHSA1, PRDX1, PCSK6, RPL5, SFT2D2, RBM10, GRB2, POLR2L, IER3, MGAT5, ATXN2, ATP1B1, STAG2, TRPM7, RPS25, RPH3AL, NCAPD2, CEP290, PLEKHA6, CDC50A, TMSB10,
RPL12, RNF111, ITPRIPL2, PRRC2B, PPP6R2, ADAM17, NQO1, PDE3A, MAP3K14, KIF16B, VOPP1, PUS7, SLC4A2, ACTN1, ILF3, DYNC1H1, CTNND1, TXN2, PTPN12, CUL3, EDARADD, DNAJC5, SLC23A1, XXYLT1, SCAF1,
GJD3, LRIF1, RSL1D1, LCLAT1, SNRPA, MTDH, ERBIN, HERC1, SELENOS, SLC7A11, RYBP, ATL2, MMS22L, NEBL, PPM1G, RPS21, RASAL2, SLC38A10, SHLD1, RSF1, SEMA3C, MARCHF6, TIMD4, GANAB, COX8A,
LAMC1, GPHN, ATE1, BCAP31, RDX, WNT7B, AGFG1, NUDCD3, PRSS3, TOB1, CYCS, NOP56, LARP4, MRPS34, DLG1, IPO9, SMAD3, NUP153, COG5, FAM120A, PSMA5, RAN, TIAL1, FNBP4, MYBL2,
PDXK, CTBP2, IARS1, RALA, NSD3, DAD1, PTPRM, SLC27A2, KMT5B, MTMR14, TMED5, PRC1, RPL10A, CNKSR3, STX5, KIAA1671, MTOR, MRFAP1, TRIM28, TRAM1, TBC1D4, IGF1R, LRPPRC, SREBF1, POFUT4,
ZNF235, ABL2, LMF2, ABCD3, MAP7D1, ACTG1, UACA, GNB1, WDR20, ITGB5, KRT7, GPX8, DIAPH2, ERP29, CCT8, SYT1, LIN7A, PTOV1, PRKAA1, WDR70, TBCD, TCP1, BICD1, MORF4L2, SSRP1,
PGRMC1, PAFAH1B2, RNF149, ATL3, ENC1, PSMB5, ERMP1, R3HDM1, RUSF1, EPRS1, RPL34, LRRC58, SLC38A2, NDUFB6, M6PR, TMED10, ANXA4, MSN, CHCHD10, RAD21, JAK1, ATP5F1E, GLS2, MAP4K5, PTER,
ARL6IP1, SEC22C, SHTN1, ZNF668, MPZL1, MAP2K1, POLE2, IL6ST, FHIT, MTCL2, TGFBI, MYO6, GDI2, PDE7B, RPL7, ACAP2, P4HB, UQCRC2, ARHGEF12, LNX1, NSD2, RECQL, NAMPT, IGFBP3, EIF1,
CD2AP, HSPA5, HSPD1, SLC35E3, SSBP1, PRKD2, GOLGB1, TMBIM6, SLC52A2, UBQLN1, SCARB2, MGME1, NHSL3, CDK8, RPS6, MGST1, SNTB1, ZEB1, KIAA1549, ARHGAP21, MMAB, MAPRE2, PARVB, GPBP1, VPS53,
SLC25A26, ATOX1, SFTPA2, FYCO1, SYNGR2, EIPR1, TM4SF1, SERF2, ITGAV, NACC2, NAP1L1, C1orf159, ZDHHC5, DOCK1, PRKCSH, RSPO3, ZBTB1, TMTC3, AGO3, KLHL18, NAT8, WDR1, ATP5MF, HP1BP3, VDAC3,
LSG1, NOLC1, LCMT1, CHD3, BORCS5, CACNA2D1, BRD3, RABGAP1L, PPP5C, CNOT10, TMED3, NR5A2, STT3A, PLOD2, CLEC16A, TFPI2, USP22, JADE1, NCKAP1, UBE2S, POU2F1, SLC35F6, ZFR, DIP2C, B2M,
GRID1, UBE2E2, HRNR, CD24, TRAM2, TONSL, ARHGAP11A, CLINT1, NRF1, AHNAK, BMPR2, GOT2, FAM120B, CYP2S1, CEP128, HNRNPA1, COMMD1, EEF2, FASN, METTL6, OPN3, VPS25, ZFTRAF1, LETMD1, TMEM120B,
ROCK2, H2AZ2, STMN1, NDUFAF2, CORO2A, GFOD1, NTAQ1, DZIP3, ARHGAP35, XRRA1, DSPP, AP2S1, ZNHIT1, RBBP6, TPM2, STAT5B, GGH, ASPM, ABHD12, MUSK, CNST, PCNA, LARP1, SIRT7, GRK5,
EIF4E2, TRAPPC9, BPTF, RPL35A, GCFC2, IGF2BP1, STXBP1, C6orf62, PICALM, ASH1L, SUPT4H1, PPP1R12A, DTD1, STAMBP, FAU, DDX54, BLTP3B, SKP1, STEAP3, AMMECR1L, RAI1, OS9, RAD23A, DNAJC1, ENOX2

Decreased expression (500):
PDE4D, MYO1E, TBC1D8, THSD4, NRG1, PTGR1, PCDH9, CYP24A1, KANSL1, ARHGEF28, MCU, CUX1, PDE10A, CSGALNACT1, PARD3, ZNF609, CNTNAP3B, PLCB1, BMPR1B, NUMB, BCAS3, ZBTB20, RNF213, CA12, PDE8A,
CNTN1, SCAF11, AGAP1, IMMP2L, GPRC5A, YWHAZ, TCF7L2, MED13L, RAB10, JMJD1C, TXNRD1, NCOA2, ABCC3, GNAQ, PTPRA, EFNA5, ABCC4, SPAG9, PLD3, GMDS, PTPRJ, HDLBP, PDLIM5, PHF21A, PATJ,
CYB5B, SIK3, SRGAP1, SQSTM1, BCL2L1, RHPN2, COA1, OGA, STK24, CRK, YAP1, RBFOX3, NCOR1, SSH2, FGD6, CHD9, AFF1, EXT1, NPAS2, CEMIP2, HNRNPU, GPATCH2L, KANK1, MPG, COPA,
DGKD, RBM47, MAP3K2, SLTM, GABRB3, EXOC6, HMGCS1, MYADM, RUSC2, SOAT1, PRKCA, CERS6, CACNA1D, STAT3, NTN4, SPIDR, RAD51B, TBL1X, AAGAB, EZR, MAML3, EBF1, SEC11A, TCF20, RPLP0,
SYNRG, STRN3, CYRIB, TOM1L2, ERRFI1, PCDHB16, C5, SETBP1, FAM193A, SLC35F3, TP63, FOXK1, SEPTIN6, TCF12, ZSWIM6, SRSF4, HACD3, SPATS2, BRMS1L, NF1, TAF15, SMC6, NHSL1, BRWD1, MBNL1,
ANK3, MAP3K20, SLC38A1, BABAM2, AARS1, PSPH, FRMD3, DYM, GON4L, ABLIM1, ZBTB4, PPP4R1, PMEPA1, CDC27, ZFHX3, RNF145, ZNF644, RDH11, N4BP2L2, COP1, NFAT5, SLC39A11, DAPK1, GTF2IRD1, DHX34,
PLCH1, RBM39, MAPK6, ATOSA, CSE1L, BICC1, LARP4B, CP, RACK1, PAPSS2, USP34, ZCCHC7, YWHAQ, CEACAM6, PAPPA, RBM6, PERP, ITSN1, ASPH, SPPL3, AK1, PHLDB2, PLEKHH2, TANK, GPCPD1,
PPIB, CCNI, TBC1D5, CMIP, PTPRK, GSR, METTL16, TTC17, SUPT6H, TASOR2, DNMBP, FBXW7, PGM2L1, STIM1, TACC2, SDCCAG8, AUH, FBXO11, CAMKMT, KMT2E, CAMK1D, FAM222B, SLC25A2, ST6GAL2, EPB41,
PRPF40A, PITRM1, CNTNAP3, AVL9, TMEM65, CLN6, IRS2, BTBD7, WDR59, MLPH, AUTS2, TAF1, WWTR1, PPARG, ZFAND6, AP3D1, BRAF, ATRX, MYO9A, ATXN3, MICU1, PARD3B, AP2B1, CNOT6, SFXN5,
ZBTB38, IGSF1, THADA, ZNF148, ZFC3H1, TMEM41B, PSMD8, PDPR, PSME4, CALD1, GPR135, SOS1, XRN2, MPHOSPH9, NLN, ST3GAL2, WDR12, SH3PXD2A, ZC3H3, HIBADH, NIPSNAP2, INTS6, MPRIP, TRA2A, SLC22A3,
HNRNPL, SLC7A5, RERE, USP36, FILIP1, SMIM44, SLC12A2, EXOC4, SBF2, ALDH2, KLHL5, PLIN3, CKAP4, ANKS1A, CHD1L, IST1, PLCB4, ZBTB35, RPAP2, FXYD5, CALU, GCC2, GCNT2, SEC31A, SEC63,
NEK9, RAB3GAP2, CTPS2, ARID1A, OPHN1, GDNF, PITPNA, ASTN2, KIF11, PUM2, PTPN4, GULP1, SINHCAF, KIF3C, BMERB1, ZFX, PALLD, MYH9, DNAAF9, IGBP1, EML4, MYLIP, PLS1, CYP20A1, RAB1A,
MAP2K5, MEIS2, CNOT1, GIT2, AXL, RNF4, MCM9, ACTR3, TTL, LTBR, RAB11FIP1, RFX2, LPP, APP, RAB22A, THRAP3, CHKA, ZNF367, RABAC1, IFT88, ALDH3A2, CARMIL1, ACOT9, DENND5B, YIPF4,
DOCK4, SLC25A13, NFIB, HECTD1, EPB41L1, MAP7, RRAS2, CHD8, KDM3B, HADHB, RPS17, ZNF75A, LIPH, PARG, KDM5B, PLD5, LAMB1, FRMD5, PFKFB3, PDLIM1, EP300, REEP3, HPCAL1, EPHX1, KIAA1217,
ANKIB1, DHRS3, PPIG, DNASE1, WWC1, ARHGAP18, CRTC3, CHCHD3, IFT43, ABTB2, MLLT10, CCDC47, CYFIP1, MACROD2, ARMH3, ATAD2B, GNB5, ATP9B, KATNIP, IGF2BP3, POC1B, FBXL18, DGUOK, RALGAPA1, CDK12,
OSBPL10, DUSP16, MZT2A, PPP1R12B, LMBR1, DCAF7, RAB6A, LPCAT3, LYRM4, AQR, RBM23, AGPAT3, ABHD18, HLCS, CACNG8, UBE2R2, USP7, HERC2, CHD7, LATS1, CREM, FN1, RANBP10, CEP170, DNAJA3,
SLC7A7, SLC35B4, HIF1A, CTNNBL1, BCAS1, COASY, TPM3, KLHDC10, PXDN, IKBKB, TCP11L1, SEC23A, ARL15, MEF2A, HNRNPM, LTBP1, NCOR2, LRRFIP1, TANC2, JPT1, ALMS1, WDFY3, VPS35L, TOPBP1, GTF2IRD2B,
NFIA, TOR1AIP2, UBE2H, CMTM6, NCOA6, MLXIP, ATXN1, SESTD1, SPG21, ACOT11, RNASEH1, UBE2E1, TOP1, HSPB1, FOXN3, SPATA7, RASA2, EIF2AK2, ZNF236, HOXB3, ARSL, NUP205, CBFA2T2, ALDH1A1, ERCC1,
PPIP5K2, MAGI2, WDFY2, FDPS, RPS27L, CPNE1, SCAMP3, PRKAG2, LAMP2, MDM2, GPATCH8, CCDC6, DHX33, TMEM161B, KIF1B, EZH1, IQSEC2, CDK13, ITFG2, REST, GGA3, NOSTRIN, FMNL2, CNTLN, ADGRA3,
FGB, AGTPBP1, PDE9A, LGALS12, SLC30A9, SPRED2, RAB1B, STAT1, CAVIN1, MAGI3, RPS5, ARHGAP42, NOTCH3, TMEM59, TNFRSF21, BTBD9, RAB7A, MAP3K1, DDX46, SND1, ING5, RABGAP1, PPA2, MTCL1, JARID2
